Organism: Rattus norvegicus
Source: Enrichr library DrugMatrix
Set type: genes differentially expressed in rat or human cells and tissues after a compound
Resource: https://ntp.niehs.nih.gov/drugmatrix/

Up-regulated or higher (272):
Thpol1 Mgat3 Jak3 Cotl1 Dusp7 Fcgrt Penk Emc10 Hspa8 Bpgm Dlc1 Ghdc Phb2 Ctss Rasa3 H1f0 Ptpn6 Fabp4 Esam Itpa Cops4 Khk Rassf5 Med25 Map2k5
C1qa Dstn Nme1 Vwf Nptxr Cuta Sike1 Pcsk7 Rexo2 Tmem134 Sh3bgrl3 Id3 Mif Deaf1 Isyna1 Dennd4b Rab29 P2rx1 Srm Src Fermt3 Clu Canx Tagln2 Scn4a
Snx5 Glul Tyrobp Cbln2 Shisa5 Pilrb2l2 Arhgef3 Ebf3 Isca1 Dab2ip Fcna Col6a3 Mkrn1 Pttg1ip Slpi Odc1 Ppp4r3a Septin5 Hrg Flna Npc2 Ctsf Fcmr Sumo3 C1qb
Scamp2 Hmga2 Tmem41a Ldha Bri3 LOC366772 Selenop Lrba Ccl6 Eln Stmp1 Sparc Tns1 Mavs Tmed10 Serping1 Clcn1 Gpx8 Tpm4 Mgmt RT1-Da Fkbp1a Vcam1 Nme2 LOC120101643
Smpd1 Rnf10 Prf1 C1qbp RGD1561181 Ybx3 Pcolce Tln1 Aif1 Banf1 Glod5 Inhbe Rhoc Ap2m1 Ptp4a3 C1qc Slc7a7 Txnip Gpnmb Exosc4 Slco2b1 Arap1 Tmem147 Tnc Oas1k
Prph Ifngr1 Tmem50a Capn15 Hspe1 Cxcl12 Tarbp2 Shmt2 Npy Ptpro C2 Ccng1 Jchain Rai14 Popdc2 Smco4 Chd3 Fgf9 Cfl1 Dennd5a Ilk F5 Psme1 S100a16 Gmfg
Gja1 Arhgap18 Cavin2 Tmed9 Cavin3 Dhrs1 Tagln Ccdc136 Diaph1 Pcyt1a Atosb Cma1 Cisd1 Acp5 Rap1b Pmvk Gstp1 Psmb10 Rapsn Clec4a3 Alox5ap Apoe Adora3 Dusp2 Taldo1
Pecr Mpp1 Rab11a Ogfrl1 Gsta2 Lat Ppp1r18 Orm1 Gpsm3 Exoc3l4 Samd9 Mmp2 Irf7 Dapk1 Prg2 Lcp1 Grn Selp Selenow Ifit3 Col6a1 Alox15 Ppif Tpsb2 Ctla2a
Inka1 Mtarc2 Dnase1l3 Nedd4 Prr14 Faap24 Itgb1 Sert1 Ehd1 Sparcl1 Sctr Ehd2 Alas2 Cd74 Itm2c Gss Mgp Nlgn2 Apobec1 Atp1b1 Tmem176a Fhl1 Ttyh3 Adam15 Gsap
Fcgr3a Ccnd2 Fez2 Ibsp Rgr Abi3bp Lgalsl Pdlim1 Tpm2 Dpp7 Marcks Irf9 Adamts9 Cpa3 Gask1b Zfp36l1 Hmox1 Abtb1 Gda Rps15 Fgl2 LOC641523 Smad5 Spag9 Rsad2
Cdc25b Zfhx4 Tnf Sod2 Rsl1d1 Gpx3 Pld2 Slc40a1 LOC100910973 Gpihbp1 Myadm Mrps5 Rbpms2 Gp5 Crym Col4a1 Mrpl17 Prdx1 Serpina3m Pla1a Cd63 Unc119

Down-regulated or lower (328):
Abcb10, Acsl4, Acyp1, Akr1a1, Akt2, Alad, Als2cl, Amfr, Anapc11, Ankrd10, Ankrd13c, Anp32e, Anxa1, Ap1s2, Apeh, Arf5, Arhgap11a, Arhgdib, Arl4a, Arl5c, Asb6, Asns, Atad2, Atg101, Atp2b1,
Atp5f1a, Atp5f1c, Atp6v0b, Aurkb, Baz1b, Bcap31, Bcas2, Bloc1s2, Bnip3l, Bola3, Brd7, Brpf1, Bst1, Btf3, Btg2, Ca2, Calm2, Calm3, Carhsp1, Cbx5, Ccdc47, Ccna2, Ccne1, Cd37, Cdc45,
Cdc50a, Cdca4, Cdca8, Cdk1, Cdkn2c, Cdkn3, Cdv3l1, Ceacam1, Cenpt, Cggbp1, Ciao2a, Cic, Ckap5, Cks2, Clk3, Clk4, Clta, Cmpk1, Cmtm7, Cnot10, Cnot8, Commd8, Copb2, Cox7a2l, Cox7b,
Coxfa4l3, Cpeb4, Creg1, Cs, Ctbp1, Cul3, Cxxc5, Cyb5a, Dazap1, Ddx39a, Ddx6, Dek, Dhrs11, Dlgap5, Dnajc9, Dnmt1, Dut, Eef1b2, Eef1g, Eif2s1, Eif2s2, Eif5, Emb, Espl1, Ewsr1,
Fam111a, Fam120a, Fam89b, Fancd2, Fbxo9, Fcnb, Fen1, Fn3k, Fth1, Gadd45a, Gars1, Gclc, Ggh, Gins1, Glcci1, Gpcpd1, Gpsm2, Grk2, Guk1, Gusb, Gypc, H2ax, H2az2, Hal, Haus4,
Hdac1, Hipk1, Hk1, Hmbs, Hmgb1, Hmgb2, Hmgn1, Hnrnpf, Hnrnpk, Hnrnpm, Hopx, Hp, Hp1bp3, Ifrd2, Igfbp5, Ikzf5, Incenp, Ints13, Ip6k1, Kat2b, Kcnn4, Kel, Kgd4, Kif15, Kifc1,
Pnp, Kmt5a, Kntc1, Larp4b, Lcn2, Lig1, Lig4, LOC120102456, LOC685548, Lsm14a, Lsm5, Lsp1, Lyz2, Maf1, Marchf6, Mcm4, Mcm5, Mdc1, Memo1, Mgst1, Mier1, Minpp1, Mki67, Mrfap1, Mrpl18,
Mrpl53, Mrps12, Mrps31, Mrps35, Msh2, Msrb1, Mxd3, Mybl2, Myh9, Ncapd2, Ncaph2, Nedd4l, Net1, Cbfb, Nisch, Nkg7, Nop53, Npm1, Nudt21, Nudt4, Nup153, Nup210, Nxt1, Orc6, Pan3,
Pbx3, Pcbp1, Pck2, Pgk1, Pias1, Plac8, Plbd1, Pnrc2, Pola2, Pole, Polr2g, Ppp1r9b, Prc1, Prdx2, Prkd3, Prpf38b, Prpsap2, Psma1, Psma4, Psmb4, Psmd5, Psme4, Ptpa, Puf60, Racgap1,
Rack1, Ran, Ranbp9, Rbbp6, Rbbp7, Rbis, Rbm10, Rbm3, Rbm39, Rbm8a, RBMXRT, Rere, Rfc3, RGD1564906, Rgs12, Rmnd5a, Rnaset2, Rnf7, Rnpep, Rnps1, Rpia, Rpl10, Rpl10a, Rpl12, Rpl23,
Rpl29, Rpl32, Rpl39, Rpl6, Rpp30, Rps10, Rps11, Rps17, Rps19, Rps20, Rps3a, Rps5, Rps6, Rps8, Rpsa, Rrm1, S100a9, Sdhb, Serp1, Sertad2, Slc16a1, Slc30a9, Slc39a8, Sltm, Snrpb,
Snrpel1, Snw1, Sod1, Son, Spc24, Srgn, Srrm2, Srsf11, Srsf5, Stk38, Stmn1, Supt16h, Synj1, Tacc3, Taf4, Tardbp, Tbca, Tcf19, Tcp11l2, Tfrc, Tlnrd1, Tmcc2, Tmem14c, Tmem256, Tmpo,
Tollip, Top1, Tpcn1, Tpt1, Trak2, Trappc1, Trir, Tsc22d4, Tspan8, Tuba1b, Tubb4b, Tubb5, Txn1, Uba2, Ube2b, Ucp2, Urod, Usp1, Usp32, Usp33, Usp7, Vdac2, Vim, Wbp2, Xpo7,
Ypel4, Zfand6, Zfp36l2

Set: Vinorelbine-1.5 mg/kg in Saline-Rat-Bone marrow-1d
